Gene list: BRD-K20755323_-666_HCC515_24.0_h_40.0_um
Species: Homo sapiens
Database: Harmonizome dataset LINCS L1000 CMAP Signatures of Differentially Expressed Genes for Small Molecules
Set type: small molecule perturbation
Association: gene-small molecule associations by differential expression of gene following small molecule perturbation
Measurement: gene expression by L1000 assay

Increased expression (81):
- 1060P11.3
- AARS1 (alanyl-tRNA synthetase 1)
- ABCC3 (ATP binding cassette subfamily C member 3)
- AKR1C1 (aldo-keto reductase family 1 member C1)
- AKR1C2 (aldo-keto reductase family 1 member C2)
- AKR1C3 (aldo-keto reductase family 1 member C3)
- ANPEP (alanyl aminopeptidase, membrane)
- ARFIP2 (ARF interacting protein 2)
- ARHGEF2 (Rho/Rac guanine nucleotide exchange factor 2)
- ASNS (asparagine synthetase (glutamine-hydrolyzing))
- BEX1 (brain expressed X-linked 1)
- CA2 (carbonic anhydrase 2)
- CCPG1 (cell cycle progression 1)
- CD55 (CD55 molecule (Cromer blood group))
- CDK2AP2 (cyclin dependent kinase 2 associated protein 2)
- CDKN1A (cyclin dependent kinase inhibitor 1A)
- CEACAM6 (CEA cell adhesion molecule 6)
- COPG1 (coat protein complex I subunit gamma 1)
- CREB3L2 (cAMP responsive element binding protein 3 like 2)
- CYP1B1 (cytochrome P450 family 1 subfamily B member 1)
- DAP (death associated protein)
- DDIT3 (DNA damage inducible transcript 3)
- DHDDS (dehydrodolichyl diphosphate synthase subunit)
- DMBT1 (deleted in malignant brain tumors 1)
- DNAJB9 (DnaJ heat shock protein family (Hsp40) member B9)
- DRAM1 (DNA damage regulated autophagy modulator 1)
- EIF2AK3 (eukaryotic translation initiation factor 2 alpha kinase 3)
- FKBP11 (FKBP prolyl isomerase 11)
- FKBP2 (FKBP prolyl isomerase 2)
- G6PD (glucose-6-phosphate dehydrogenase)
- GARS1 (glycyl-tRNA synthetase 1)
- GFPT1 (glutamine--fructose-6-phosphate transaminase 1)
- GLRX (glutaredoxin)
- GSTA1 (glutathione S-transferase alpha 1)
- HDLBP (high density lipoprotein binding protein)
- HMOX1 (heme oxygenase 1)
- HSPA13 (heat shock protein family A (Hsp70) member 13)
- HYOU1 (hypoxia up-regulated 1)
- KDELR2 (KDEL endoplasmic reticulum protein retention receptor 2)
- MAGED1 (MAGE family member D1)
- MANF (mesencephalic astrocyte derived neurotrophic factor)
- MINDY1 (MINDY lysine 48 deubiquitinase 1)
- MYDGF (myeloid derived growth factor)
- NANS (N-acetylneuraminate synthase)
- NQO1 (NAD(P)H quinone dehydrogenase 1)
- NUCB2 (nucleobindin 2)
- NUPR1 (nuclear protein 1, transcriptional regulator)
- P4HB (prolyl 4-hydroxylase subunit beta)
- PCK2 (phosphoenolpyruvate carboxykinase 2, mitochondrial)
- PDIA3 (protein disulfide isomerase family A member 3)
- PDIA6 (protein disulfide isomerase family A member 6)
- PGM3 (phosphoglucomutase 3)
- PPIB (peptidylprolyl isomerase B)
- PYCR1 (pyrroline-5-carboxylate reductase 1)
- RABAC1 (Rab acceptor 1)
- RAP1GAP (RAP1 GTPase activating protein)
- RCBTB2 (RCC1 and BTB domain containing protein 2)
- SDF2L1 (stromal cell derived factor 2 like 1)
- SEC22B (SEC22 homolog B, vesicle trafficking protein)
- SEC24D (SEC24 homolog D, COPII component)
- SEC61A1 (SEC61 translocon subunit alpha 1)
- SEC62 (SEC62 preprotein translocation factor)
- SERP1 (stress associated endoplasmic reticulum protein 1)
- SEZ6L2 (seizure related 6 homolog like 2)
- SFTPB (surfactant protein B)
- SFTPC (surfactant protein C)
- SLC33A1 (solute carrier family 33 member 1)
- SLC7A11 (solute carrier family 7 member 11)
- SLC7A7 (solute carrier family 7 member 7)
- SPP1 (secreted phosphoprotein 1)
- STC2 (stanniocalcin 2)
- TIPARP (TCDD inducible poly(ADP-ribose) polymerase)
- TMEM214 (transmembrane protein 214)
- TREM1 (triggering receptor expressed on myeloid cells 1)
- TRIB3 (tribbles pseudokinase 3)
- TSC22D3 (TSC22 domain family member 3)
- TXNRD1 (thioredoxin reductase 1)
- UFM1 (ubiquitin fold modifier 1)
- UGDH (UDP-glucose 6-dehydrogenase)
- VEGFA (vascular endothelial growth factor A)
- WIPI1 (WD repeat domain, phosphoinositide interacting 1)

Decreased expression (37):
CALD1, CCND1, COL4A1, COL4A2, CXADR, FABP5, FSTL1, GPM6B, HES1, HSP90AA1, HSPA8, IGFBP3, IGFBP7, ITGB5, KRT17, LUM, MCAM, MCM6, MLANA, MMP10, MTA1, NFIB, NUP85, PALLD, PCNA,
PMEL, PODXL, RBP1, RELN, RGS2, SEMA3A, SRPX, TFPI2, TFRC, TGFBR2, TUBB4B, TYRP1
